Sulcotrione
Homo sapiens, Enrichr library Proteomics Drug Atlas 2023

Set type: proteins whose abundance changes after treatment with a compound
Resource: https://www.nature.com/articles/s41587-022-01539-0

Up-regulated or higher (147):
ADAM21 ADGRL1 AHI1 ALDOA ALG10B ATE1 BAIAP2 BCLAF3 BCR BDNF BDP1 BET1 BICRAL BTBD7 CAMK1 CCDC9B CDON CENPP CEP89 CKS2 CLCN2 CMC1 CNOT8 COBL COMMD6
COMTD1 CPTP CRPPA CSGALNACT2 CTNND2 CUL7 CUL9 CYBC1 DCUN1D1 DDX11 DENND11 DXO E2F2 E2F6 ELOVL1 EMC8 ENKD1 EPOP ESRP2 ESYT2 FAM234B FMNL1 GALNT6 GFOD1 GIPC1
GSKIP HAL HAUS7 HDAC7 HEMK2 HERC1 HKDC1 HPX HSBP1 INSR ISL2 JRK KALRN KIAA0232 KLHL20 KPTN LTBP4 MDM2 MEF2A METTL25 MFHAS1 MIGA2 MKRN1 MPND NAP1L1
NAPEPLD NBEAL1 NECTIN1 NHSL1 NME4 NUDT16 OTX1 PI4K2B PKHD1L1 PLK4 PPM1L PWWP2B PYGM RAB19 RAB40C RASGRP2 RBBP9 RBM18 RETREG2 RGPD2 RGS12 RIN3 RPE RPGR RTL6
SBNO2 SELENOW SESN1 SGCB SH2B2 SH3YL1 SIGIRR SIKE1 SKP2 SLC25A52 SLC2A4RG SLC66A2 SMARCD3 SNX33 SOX13 STOML1 TCP11L2 TEFM TFAP2E TGFBR3 TM9SF3 TMEM131L TNKS2 TOX2 TP73
TPGS2 TRIB3 TRMT2B TTL UBE2L6 UFC1 UNC93B1 UVRAG VPS35L WDR20 YIF1A ZBTB12 ZDHHC17 ZIC5 ZNF121 ZNF483 ZNF587 ZNF652 ZNF669 ZNF8 ZNF814 ZNF865

Down-regulated or lower (146):
- TAPBP (TAP binding protein)
- RNF115 (ring finger protein 115)
- NTN1 (netrin 1)
- HAS3 (hyaluronan synthase 3)
- KLC3 (kinesin light chain 3)
- CTDSP1 (CTD small phosphatase 1)
- PPP1R2 (protein phosphatase 1 regulatory inhibitor subunit 2)
- JPT1 (Jupiter microtubule associated homolog 1)
- ZNF189 (zinc finger protein 189)
- BBS9 (Bardet-Biedl syndrome 9)
- AGTRAP (angiotensin II receptor associated protein)
- GPATCH3 (G-patch domain containing 3)
- CDKN1B (cyclin dependent kinase inhibitor 1B)
- ZFP36L1 (ZFP36 like 1 zinc finger CCCH-type)
- BRSK1 (BR serine/threonine kinase 1)
- CADPS (calcium dependent secretion activator)
- GID8 (GID complex subunit 8 homolog)
- ASB1 (ankyrin repeat and SOCS box containing 1)
- CBR1 (carbonyl reductase 1)
- TPM4 (tropomyosin 4)
- FBXO41 (F-box protein 41)
- HTD2 (hydroxyacyl-thioester dehydratase type 2)
- ODF2L (outer dense fiber of sperm tails 2 like)
- MIEF1 (mitochondrial elongation factor 1)
- FAT3 (FAT atypical cadherin 3)
- APOB (apolipoprotein B)
- SLC45A1 (solute carrier family 45 member 1)
- MED30 (mediator complex subunit 30)
- PIP4P1 (phosphatidylinositol-4,5-bisphosphate 4-phosphatase 1)
- TRIM11 (tripartite motif containing 11)
- PTGES (prostaglandin E synthase)
- PTBP1 (polypyrimidine tract binding protein 1)
- ZNF503 (zinc finger protein 503)
- TPM2 (tropomyosin 2)
- NAGS (N-acetylglutamate synthase)
- CDC42EP2 (CDC42 effector protein 2)
- MARVELD3 (MARVEL domain containing 3)
- CROCC2 (ciliary rootlet coiled-coil, rootletin family member 2)
- ZNF169 (zinc finger protein 169)
- YPEL5 (yippee like 5)
- AP1S2 (adaptor related protein complex 1 subunit sigma 2)
- FAM171A2 (family with sequence similarity 171 member A2)
- XYLT2 (xylosyltransferase 2)
- IMPA2 (inositol monophosphatase 2)
- CD58 (CD58 molecule)
- AZGP1 (alpha-2-glycoprotein 1, zinc-binding)
- PIEZO1 (piezo type mechanosensitive ion channel component 1 (Er blood group))
- KLHL23 (kelch like family member 23)
- CRY2 (cryptochrome circadian regulator 2)
- KMT2B (lysine methyltransferase 2B)
- USP53 (ubiquitin specific peptidase 53)
- TSR2 (TSR2 ribosome maturation factor)
- PROSER3 (proline and serine rich 3)
- CYP4F11 (cytochrome P450 family 4 subfamily F member 11)
- GUSB (glucuronidase beta)
- TMEM135 (transmembrane protein 135)
- AGPAT2 (1-acylglycerol-3-phosphate O-acyltransferase 2)
- TXNDC16 (thioredoxin domain containing 16)
- BLOC1S3 (biogenesis of lysosomal organelles complex 1 subunit 3)
- FBXO44 (F-box protein 44)
- ASB8 (ankyrin repeat and SOCS box containing 8)
- TIMM10 (translocase of inner mitochondrial membrane 10)
- FGFBP1 (fibroblast growth factor binding protein 1)
- FNBP1 (formin binding protein 1)
- CALU (calumenin)
- ABCB6 (ATP binding cassette subfamily B member 6 (LAN blood group))
- HBA1 (hemoglobin subunit alpha 1)
- JMJD8 (jumonji domain containing 8)
- ABLIM2 (actin binding LIM protein family member 2)
- BTBD3 (BTB domain containing 3)
- SLC7A1 (solute carrier family 7 member 1)
- DPY30 (dpy-30 histone methyltransferase complex regulatory subunit)
- STMN2 (stathmin 2)
- PRAME (PRAME nuclear receptor transcriptional regulator)
- VWA5B2 (von Willebrand factor A domain containing 5B2)
- FLII (FLII actin remodeling protein)
- DIPK1B (divergent protein kinase domain 1B)
- ACE (angiotensin I converting enzyme)
- TPM1 (tropomyosin 1)
- DCLRE1A (DNA cross-link repair 1A)
- WASHC3 (WASH complex subunit 3)
- NRXN3 (neurexin 3)
- KLHL18 (kelch like family member 18)
- KIZ (kizuna centrosomal protein)
- CERS5 (ceramide synthase 5)
- HNF4A (hepatocyte nuclear factor 4 alpha)
- APOE (apolipoprotein E)
- RAB11FIP4 (RAB11 family interacting protein 4)
- SLC9A7 (solute carrier family 9 member A7)
- PLEKHA3 (pleckstrin homology domain containing A3)
- ENSA (endosulfine alpha)
- DAD1 (defender against cell death 1)
- KCTD5 (potassium channel tetramerization domain containing 5)
- CTSB (cathepsin B)
- EPN3 (epsin 3)
- MARCKSL1 (MARCKS like 1)
- F10 (coagulation factor X)
- GRAMD2B (GRAM domain containing 2B)
- AP5B1 (adaptor related protein complex 5 subunit beta 1)
- ZNF428 (zinc finger protein 428)
- LSM11 (LSM11, U7 small nuclear RNA associated)
- IGFBP5 (insulin like growth factor binding protein 5)
- KLF10 (KLF transcription factor 10)
- DCAF12 (DDB1 and CUL4 associated factor 12)
- LRP4 (LDL receptor related protein 4)
- RNF181 (ring finger protein 181)
- CYP4F22 (cytochrome P450 family 4 subfamily F member 22)
- TMEM120B (transmembrane protein 120B)
- TMEM98 (transmembrane protein 98)
- MARCKS (myristoylated alanine rich protein kinase C substrate)
- ST6GALNAC4 (ST6 N-acetylgalactosaminide alpha-2,6-sialyltransferase 4)
- VTN (vitronectin)
- SLC25A37 (solute carrier family 25 member 37)
- PLA2G6 (phospholipase A2 group VI)
- OPA3 (outer mitochondrial membrane lipid metabolism regulator OPA3)
- CA8 (carbonic anhydrase 8 (inactive))
- PRDM2 (PR/SET domain 2)
- MCRIP2 (MAPK regulated corepressor interacting protein 2)
- ITM2C (integral membrane protein 2C)
- STMN1 (stathmin 1)
- FEM1C (fem-1 homolog C)
- TFR2 (transferrin receptor 2)
- CNNM4 (cyclin and CBS domain divalent metal cation transport mediator 4)
- MFSD6 (major facilitator superfamily domain containing 6)
- ATG4A (autophagy related 4A cysteine peptidase)
- LACTB (lactamase beta)
- COL6A6 (collagen type VI alpha 6 chain)
- DHDDS (dehydrodolichyl diphosphate synthase subunit)
- IFI30 (IFI30 lysosomal thiol reductase)
- SVBP (small vasohibin binding protein)
- KBTBD11 (kelch repeat and BTB domain containing 11)
- ATG2A (autophagy related 2A)
- NOMO1 (NODAL modulator 1)
- PLPP2 (phospholipid phosphatase 2)
- TPM3 (tropomyosin 3)
- CAPN5 (calpain 5)
- FRMPD1 (FERM and PDZ domain containing 1)
- TTYH3 (tweety family member 3)
- TWSG1 (twisted gastrulation BMP signaling modulator 1)
- ZNF417 (zinc finger protein 417)
- SDHAF4 (succinate dehydrogenase complex assembly factor 4)
- CMTM4 (CKLF like MARVEL transmembrane domain containing 4)
- MBP (myelin basic protein)
- PITPNM2 (phosphatidylinositol transfer protein membrane associated 2)
- CDC42EP3 (CDC42 effector protein 3)
- VASN (vasorin)
